# Almonertinib (hydrochloride)_C-33 A

Organism: Homo sapiens
Source: Harmonizome dataset Tahoe Therapeutics Tahoe 100M Perturbation Atlas
Set type: drug perturbation
Association: gene-drug perturbation associations by differential expression of gene following drug perturbation
Measurement: gene expression by RNA-seq

Almonertinib (hydrochloride) perturbation in C-33 A cell line (Tahoe Therapeutics)

Increased expression (100):
- HSP90AA1 (heat shock protein 90 alpha family class A member 1)
- SLIT2 (slit guidance ligand 2)
- CTNNA2 (catenin alpha 2)
- HSP90AB1 (heat shock protein 90 alpha family class B member 1)
- CTNNA3 (catenin alpha 3)
- IMMP2L (inner mitochondrial membrane peptidase subunit 2)
- SOX5 (SRY-box transcription factor 5)
- RPS12 (ribosomal protein S12)
- HSPD1 (heat shock protein family D (Hsp60) member 1)
- ERBB4 (erb-b2 receptor tyrosine kinase 4)
- CENPF (centromere protein F)
- CDH18 (cadherin 18)
- TOP2A (DNA topoisomerase II alpha)
- COL5A2 (collagen type V alpha 2 chain)
- POTEF (POTE ankyrin domain family member F)
- ENO1 (enolase 1)
- KTN1 (kinectin 1)
- LDHA (lactate dehydrogenase A)
- ARHGAP32 (Rho GTPase activating protein 32)
- RACK1 (receptor for activated C kinase 1)
- VIM (vimentin)
- BACH2 (BACH transcriptional regulator 2)
- TRIO (trio Rho guanine nucleotide exchange factor)
- RPS2 (ribosomal protein S2)
- PABPC1 (poly(A) binding protein cytoplasmic 1)
- TAF15 (TATA-box binding protein associated factor 15)
- OSBPL10 (oxysterol binding protein like 10)
- SRRM2 (serine/arginine repetitive matrix 2)
- NRG1 (neuregulin 1)
- SUPT16H (SPT16 homolog, facilitates chromatin remodeling subunit)
- N4BP2L2 (NEDD4 binding protein 2 like 2)
- NEBL (nebulette)
- DNAJC5 (DnaJ heat shock protein family (Hsp40) member C5)
- SET (SET nuclear proto-oncogene)
- LRBA (LPS responsive beige-like anchor protein)
- RAD51B (RAD51 paralog B)
- PCBP2 (poly(rC) binding protein 2)
- RCC1 (regulator of chromosome condensation 1)
- CCSER1 (coiled-coil serine rich protein 1)
- RPS17 (ribosomal protein S17)
- TOX (thymocyte selection associated high mobility group box)
- TENM3 (teneurin transmembrane protein 3)
- RPS8 (ribosomal protein S8)
- SIK3 (SIK family kinase 3)
- LRPPRC (leucine rich pentatricopeptide repeat containing)
- LUC7L3 (LUC7 like 3 pre-mRNA splicing factor)
- HMGA1 (high mobility group AT-hook 1)
- RPS21 (ribosomal protein S21)
- SERBP1 (SERPINE1 mRNA binding protein 1)
- RPS3 (ribosomal protein S3)
- CALR (calreticulin)
- ZCCHC7 (zinc finger CCHC-type containing 7)
- HSPA9 (heat shock protein family A (Hsp70) member 9)
- SRRM1 (serine and arginine repetitive matrix 1)
- R3HDM2 (R3H domain containing 2)
- MTHFD1L (methylenetetrahydrofolate dehydrogenase (NADP+ dependent) 1 like)
- SFPQ (splicing factor proline and glutamine rich)
- NPM1 (nucleophosmin 1)
- PA2G4 (proliferation-associated 2G4)
- CELF2 (CUGBP Elav-like family member 2)
- RPLP0 (ribosomal protein lateral stalk subunit P0)
- TMSB10 (thymosin beta 10)
- PTMA (prothymosin alpha)
- AKAP9 (A-kinase anchoring protein 9)
- RANBP17 (RAN binding protein 17)
- HUWE1 (HECT, UBA and WWE domain containing E3 ubiquitin protein ligase 1)
- ZRANB3 (zinc finger RANBP2-type containing 3)
- SMC4 (structural maintenance of chromosomes 4)
- RRM2 (ribonucleotide reductase regulatory subunit M2)
- SLK (STE20 like kinase)
- PRKDC (protein kinase, DNA-activated, catalytic subunit)
- GOLGB1 (golgin B1)
- FN1 (fibronectin 1)
- RFC3 (replication factor C subunit 3)
- MKI67 (marker of proliferation Ki-67)
- CSNK1G1 (casein kinase 1 gamma 1)
- ZNF146 (zinc finger protein 146)
- HNRNPC (heterogeneous nuclear ribonucleoprotein C)
- FMNL2 (formin like 2)
- EIF5B (eukaryotic translation initiation factor 5B)
- SMC3 (structural maintenance of chromosomes 3)
- BPTF (bromodomain PHD finger transcription factor)
- PRICKLE1 (prickle planar cell polarity protein 1)
- CBX5 (chromobox 5)
- EEF1G (eukaryotic translation elongation factor 1 gamma)
- ATF4 (activating transcription factor 4)
- SMC1A (structural maintenance of chromosomes 1A)
- RPL35A (ribosomal protein L35a)
- ASPM (assembly factor for spindle microtubules)
- EEF2 (eukaryotic translation elongation factor 2)
- PPIG (peptidylprolyl isomerase G)
- APOLD1 (apolipoprotein L domain containing 1)
- SMARCC1 (SWI/SNF related BAF chromatin remodeling complex subunit C1)
- XRCC5 (X-ray repair cross complementing 5)
- RPS13 (ribosomal protein S13)
- ASPH (aspartate beta-hydroxylase)
- RPS10 (ribosomal protein S10)
- UBE3A (ubiquitin protein ligase E3A)
- DSCAM (DS cell adhesion molecule)
- ZNF609 (zinc finger protein 609)

Decreased expression (100):
KDM3A, DNAJC1, JMJD1C, STAT1, NR4A3, RBPJ, MAP3K14, ADGRG6, TPD52, EGLN1, SLC2A3, WDR45B, BTAF1, EGR1, CABIN1, ZNF638, NFIA, ARB2A, TET2, FAM162A, RPL13A, EXT1, QKI, SEPTIN7, H1-0,
PPFIA1, EFNA5, OGA, GRID2, UBR5, CCDC47, LCORL, MARCHF6, FOXO3, SOX4, RNMT, ARL15, RRBP1, TAF1D, KIAA1958, ZFAND3, MIMS1, RPS24, ARFGEF3, IFI6, CEP95, SMYD3, ROCK1, RAP1B, MAPK8,
TMEM41B, NFE2L2, NGLY1, P4HA2, SHROOM3, FUS, BRWD3, NUP58, MYL12B, HELZ, MED14, MIPOL1, PRKRIP1, ARID2, RBM33, CDC73, PEG10, NAP1L1, TNFRSF10B, RYBP, DDX17, USP9X, RNF130, ATRN, CHSY1,
MAP3K2, RLF, PTTG1IP, KIF13A, MYL12A, SEMA3D, PTCH1, RAB1A, SMAP1, UBE2E2, UBE2D3, ELF2, RPL32, BIRC6, ABI2, DEK, PIK3C2A, ZNF544, SMC5, ZC3H12B, XPO7, KHDRBS1, FOXJ3, DCLK2, PDGFA
